Organism: Homo sapiens
Source: Enrichr library LINCS L1000 Chem Pert
Set type: genes differentially expressed after treatment with a drug or compound
Resource: https://clue.io/

Up-regulated or higher (20):
ANK2, APMAP, ARHGAP32, ASGR2, ATAD2, BABAM2, BMP3, CCR1, CD40, CSH1, DLEC1, FTSJ1, GABRP, HDC, HLA-DRA, LAMA4, PTPN21, RAB3GAP2, TBC1D1, TMEM230

Down-regulated or lower (16):
- AMPD3 (adenosine monophosphate deaminase 3)
- ARHGEF2 (Rho/Rac guanine nucleotide exchange factor 2)
- EML3 (EMAP like 3)
- ABHD4 (abhydrolase domain containing 4, N-acyl phospholipase B)
- PRKACA (protein kinase cAMP-activated catalytic subunit alpha)
- CENPC (centromere protein C)
- CHST3 (carbohydrate sulfotransferase 3)
- CFLAR (CASP8 and FADD like apoptosis regulator)
- ABHD6 (abhydrolase domain containing 6, acylglycerol lipase)
- ATP5F1D (ATP synthase F1 subunit delta)
- NQO2 (N-ribosyldihydronicotinamide:quinone dehydrogenase 2)
- C2CD2L (C2CD2 like)
- ABCG1 (ATP binding cassette subfamily G member 1)
- DSG2 (desmoglein 2)
- CHRNA3 (cholinergic receptor nicotinic alpha 3 subunit)
- BGN (biglycan)

Gene list: CPC003 VCAP 6H-l-803,087 trifluoroacetate-10.0
